Organism: Homo sapiens
Source: Harmonizome dataset CMAP Signatures of Differentially Expressed Genes for Small Molecules
Set type: small molecule perturbation
Association: gene-small molecule associations by differential expression of gene following small molecule perturbation
Measurement: gene expression by microarray

Increased expression (98):
ACOX1 ACVRL1 ADAMTS12 AMT APOM ASMTL ATG13 ATP6V0A2 B3GAT3 BICDL1 C11orf71 C14orf93 C1orf159 CACNG4 CANT1 CAV3 CBX6 CD4 CEL CHERP CLCN6 CNNM2 CPNE3 CUBN CUL4B
DEF6 DIO2 DNAJC16 DTX4 DUS2 EFNB3 ELF4 EPM2A ERCC2 FAM171A1 FUT2 GAST GBA1LP GFOD2 GIT1 GPRC5D H1-4 HNF1B HPN ICAM1 ITGA7 IVD KCNMB4 KCTD13 KRT86
LAIR1 LPAR1 LRTM1 LUZP4 MAFF MAPK13 MARCKS MIEF1 MPZ MST1 NIPAL2 ORC1 PEX6 PGPEP1 PHC3 PIGQ PLCD1 PRKG2 PRY PSD4 PUS7L RASSF4 RHOD RHPN1-AS1 RPS6KC1
SDHA SFTPB SFTPC SH2B1 SIPA1 SMG7 SPATA2L SPDEF SULT2B1 TFG TNS1 TRIB2 TRMO TSSC4 UBE2O WDR74 XPNPEP2 ZER1 ZKSCAN3 ZNF510 ZNF580 ZNRF4 ZSWIM8

Decreased expression (98):
- GADD45A (growth arrest and DNA damage inducible alpha)
- ZNRD2 (zinc ribbon domain containing 2)
- SDHAF3 (succinate dehydrogenase complex assembly factor 3)
- DNAJA4 (DnaJ heat shock protein family (Hsp40) member A4)
- GATC (glutamyl-tRNA amidotransferase subunit C)
- TRAPPC11 (trafficking protein particle complex subunit 11)
- ARPC3 (actin related protein 2/3 complex subunit 3)
- CALCOCO1 (calcium binding and coiled-coil domain 1)
- NOD1 (nucleotide binding oligomerization domain containing 1)
- GMEB1 (glucocorticoid modulatory element binding protein 1)
- ACYP2 (acylphosphatase 2)
- PRPF39 (pre-mRNA processing factor 39)
- THAP7 (THAP domain containing 7)
- CASZ1 (castor zinc finger 1)
- NIP7 (nucleolar pre-rRNA processing protein NIP7)
- ZNF408 (zinc finger protein 408)
- RAPGEF6 (Rap guanine nucleotide exchange factor 6)
- ENTR1 (endosome associated trafficking regulator 1)
- ADCY7 (adenylate cyclase 7)
- LTN1 (listerin E3 ubiquitin protein ligase 1)
- NUCB2 (nucleobindin 2)
- RALA (RAS like proto-oncogene A)
- PIK3CA (phosphatidylinositol-4,5-bisphosphate 3-kinase catalytic subunit alpha)
- DIXDC1 (DIX domain containing 1)
- OR7E156P (olfactory receptor family 7 subfamily E member 156 pseudogene)
- ADAM15 (ADAM metallopeptidase domain 15)
- PRELID3B (PRELI domain containing 3B)
- RASSF1 (Ras association domain family member 1)
- CRY1 (cryptochrome circadian regulator 1)
- ZNF140 (zinc finger protein 140)
- CRYZL1 (crystallin zeta like 1)
- PNRC1 (proline rich nuclear receptor coactivator 1)
- ZCCHC8 (zinc finger CCHC-type containing 8)
- TOPORS (TOP1 binding arginine/serine rich protein, E3 ubiquitin ligase)
- DYNC1LI1 (dynein cytoplasmic 1 light intermediate chain 1)
- C1D (C1D nuclear receptor corepressor)
- GRWD1 (glutamate rich WD repeat containing 1)
- NACA4P (NACA family member 4, pseudogene)
- UGGT2 (UDP-glucose glycoprotein glucosyltransferase 2)
- DNAJC1 (DnaJ heat shock protein family (Hsp40) member C1)
- HINFP (histone H4 transcription factor)
- NXPH3 (neurexophilin 3)
- ACAP2 (ArfGAP with coiled-coil, ankyrin repeat and PH domains 2)
- CNPY3 (canopy FGF signaling regulator 3)
- LUZP1 (leucine zipper protein 1)
- CSGALNACT2 (chondroitin sulfate N-acetylgalactosaminyltransferase 2)
- TOM1L1 (target of myb1 like 1 membrane trafficking protein)
- RPAP3 (RNA polymerase II associated protein 3)
- ZNF107 (zinc finger protein 107)
- GPR137B (G protein-coupled receptor 137B)
- ABHD3 (abhydrolase domain containing 3, phospholipase)
- TRAPPC12 (trafficking protein particle complex subunit 12)
- CORO2A (coronin 2A)
- RCL1 (RNA terminal phosphate cyclase like 1)
- SLC25A24 (solute carrier family 25 member 24)
- FBXO5 (F-box protein 5)
- RPS10P5 (ribosomal protein S10 pseudogene 5)
- ANAPC10 (anaphase promoting complex subunit 10)
- HIKESHI (heat shock protein nuclear import factor hikeshi)
- LYZ (lysozyme)
- DIP2A (DIP2 acetate--CoA ligase A)
- RPS6KB1 (ribosomal protein S6 kinase B1)
- METRN (meteorin, glial cell differentiation regulator)
- PRRC1 (proline rich coiled-coil 1)
- STK26 (serine/threonine kinase 26)
- FAM3C (FAM3 metabolism regulating signaling molecule C)
- YEATS4 (YEATS domain containing 4)
- JMJD4 (jumonji domain containing 4)
- ABITRAM (actin binding transcription modulator)
- DPM1 (dolichyl-phosphate mannosyltransferase subunit 1, catalytic)
- CD151 (CD151 molecule (Raph blood group))
- EDAR (ectodysplasin A receptor)
- GCA (grancalcin)
- CYTIP (cytohesin 1 interacting protein)
- DSN1 (DSN1 component of MIS12 kinetochore complex)
- DPY19L4 (dpy-19 like 4)
- KCTD3 (potassium channel tetramerization domain containing 3)
- MLYCD (malonyl-CoA decarboxylase)
- FHL3 (four and a half LIM domains 3)
- HAAO (3-hydroxyanthranilate 3,4-dioxygenase)
- ASB13 (ankyrin repeat and SOCS box containing 13)
- CCNT1 (cyclin T1)
- PODNL1 (podocan like 1)
- NSD1 (nuclear receptor binding SET domain protein 1)
- DMXL1 (Dmx like 1)
- ATP8B1 (ATPase phospholipid transporting 8B1)
- RPE (ribulose-5-phosphate-3-epimerase)
- SAMSN1 (SAM domain, SH3 domain and nuclear localization signals 1)
- TM7SF3 (transmembrane 7 superfamily member 3)
- RRN3 (RNA polymerase I transcription factor RRN3)
- GAB2 (GRB2 associated binding protein 2)
- FTH1P5 (ferritin heavy chain 1 pseudogene 5)
- MON1B (MON1 vesicular trafficking associated B)
- HIRA (histone cell cycle regulator)
- TMEM184C (transmembrane protein 184C)
- MAGOHB (mago homolog B, exon junction complex subunit)
- NMD3 (NMD3 ribosome export adaptor)
- TTF2 (transcription termination factor 2)

Set: tetracycline-1397
